# genistein-382

Organism: Homo sapiens
Source: Harmonizome dataset CMAP Signatures of Differentially Expressed Genes for Small Molecules
Set type: small molecule perturbation
Association: gene-small molecule associations by differential expression of gene following small molecule perturbation
Measurement: gene expression by microarray

Increased expression (100):
ABHD2, APOA1, ARAP3, ARHGEF10, ARPC4, ARRB2, ARVCF, ATG12, BAGE, BMAL1, CARS2, CASP10, CCDC87, CDC25A, CEP131, COMMD9, CPD, CRIPT, DHPS, DIXDC1, DOC2B, DOP1A, DRC4, DYRK4, ECE1,
EMC1, EPHA4, EPX, ESR1, FANCF, FASTK, FBLN1, FLJ42627, FRMD1, FSD1, FXR2, GABPB1, GADD45B, GDF11, GGA1, GLG1, GLI3, GLRX, GPC1, GPR107, H3C8, H4C11, HIRIP3, HNRNPA1, HTR1B,
IL15RA, JPT2, KIAA0040, LMF2, MAGOHB, MBNL2, MYBL1, NACA4P, NADK, NAGPA, NOL6, NPRL2, OGT, OXLD1, PCDHB6, PCGF1, PDPK1, PEX14, PIAS4, PPP2R2B, PRRC2B, PTPRN2, RALBP1, RASSF7, RBL2,
RNF186, RNF41, RPS2, RUNX2, SIRPA, SLC13A3, SLC25A17, SLC25A24, SNX10, ST6GALNAC2, SYF2, SZRD1, TCIRG1, TMEM187, TMEM70, TOB2, TOE1, TSFM, TSPO2, TUBGCP3, UNC93B1, VPS33B, VRK3, WDR46, ZNF639

Decreased expression (98):
A4GNT, ADRA2B, ALOX5AP, AMN, AP1B1, APEX2, APOBEC2, ARHGEF5, ATG10, BTBD2, C14orf132, CAMKMT, CBL, CD27, CD48, CD5, CHRM5, CLCN2, CNNM1, CRYAB, DAGLA, DLK1, DMBT1, DOC2A, DUSP13B,
FAM184A, FBXL6, FCGR1BP, FGF4, FOXRED2, GABRR2, GJB1, GNAI2, H3C12, HAO1, HMGA2, HOXA4, HOXB1, IFIT2, IL10RA, IL1RAPL2, IL22, IRF8, ITGA5, KCNJ2, KCNN4, KLHL26, KLHL3, KRT2, LCP1,
LEMD3, LOC100286895, LRFN4, MAPK3, MAS1, MC5R, MOB3B, MYO1F, NBAS, NLRP2, NPR3, OR52A1, PCOTH, PDHA2, PHOX2A, PMEL, PMEPA1, PON3, PRKCE, PRKG2, PRODH2, PRY, RASL11B, REG1B, RHOH,
SCIN, SHFL, SLAMF1, SLC16A2, SLC66A1, SPON2, STARD5, STARD8, SULT1B1, SYNDIG1, TAAR2, TAF5L, TCN1, TCP10L, TEX15, TINF2, TOLLIP, TP53I3, TRPM2, TSNAXIP1, ZBED1, ZFR2, ZNF580
